Organism: Homo sapiens
Source: Enrichr library LINCS L1000 Chem Pert
Set type: genes differentially expressed after treatment with a drug or compound
Resource: https://clue.io/

Up-regulated or higher (108):
- ZNF329 (zinc finger protein 329)
- KLF3-AS1 (KLF3 antisense RNA 1)
- HADH (hydroxyacyl-CoA dehydrogenase)
- ASAP3 (ArfGAP with SH3 domain, ankyrin repeat and PH domain 3)
- NUDT21 (nudix hydrolase 21)
- APRT (adenine phosphoribosyltransferase)
- HSPG2 (heparan sulfate proteoglycan 2)
- DYRK1B (dual specificity tyrosine phosphorylation regulated kinase 1B)
- NCR3 (natural cytotoxicity triggering receptor 3)
- GNL3L (G protein nucleolar 3 like)
- ABL1 (ABL proto-oncogene 1, non-receptor tyrosine kinase)
- MTMR7 (myotubularin related protein 7)
- IL22RA1 (interleukin 22 receptor subunit alpha 1)
- ARHGAP28 (Rho GTPase activating protein 28)
- FRMPD1 (FERM and PDZ domain containing 1)
- HIGD1A (HIG1 hypoxia inducible domain family member 1A)
- NOLC1 (nucleolar and coiled-body phosphoprotein 1)
- NOTCH1 (notch receptor 1)
- GUF1 (GTP binding elongation factor GUF1)
- MIA2 (MIA SH3 domain ER export factor 2)
- CCDC30 (coiled-coil domain containing 30)
- PLEKHH3 (pleckstrin homology, MyTH4 and FERM domain containing H3)
- BNIP3L (BCL2 interacting protein 3 like)
- TOR1AIP1 (torsin 1A interacting protein 1)
- CYP2C9 (cytochrome P450 family 2 subfamily C member 9)
- MEIS3P1 (Meis homeobox 3 pseudogene 1)
- LCN2 (lipocalin 2)
- HUS1 (HUS1 checkpoint clamp component)
- GZMH (granzyme H)
- DDIT4 (DNA damage inducible transcript 4)
- OGFRL1 (opioid growth factor receptor like 1)
- RSU1 (Ras suppressor protein 1)
- CDC20 (cell division cycle 20)
- FOXC2 (forkhead box C2)
- ODR4 (odr-4 GPCR localization factor homolog)
- ARL4A (ARF like GTPase 4A)
- SLC5A6 (solute carrier family 5 member 6)
- BTF3P11 (basic transcription factor 3 pseudogene 11)
- EHD2 (EH domain containing 2)
- PGRMC1 (progesterone receptor membrane component 1)
- ALOX5AP (arachidonate 5-lipoxygenase activating protein)
- CYP2A7 (cytochrome P450 family 2 subfamily A member 7)
- FN1 (fibronectin 1)
- CDC45 (cell division cycle 45)
- DCAF6 (DDB1 and CUL4 associated factor 6)
- BATF (basic leucine zipper ATF-like transcription factor)
- APOE (apolipoprotein E)
- CDK10 (cyclin dependent kinase 10)
- CA12 (carbonic anhydrase 12)
- ATF4 (activating transcription factor 4)
- KCNK10 (potassium two pore domain channel subfamily K member 10)
- URI1 (URI1 prefoldin like chaperone)
- CDK4 (cyclin dependent kinase 4)
- CIZ1 (CDKN1A interacting zinc finger protein 1)
- CDC14A (cell division cycle 14A)
- HARS1 (histidyl-tRNA synthetase 1)
- PPIL2 (peptidylprolyl isomerase like 2)
- CLPX (caseinolytic mitochondrial matrix peptidase chaperone subunit X)
- ITGB4 (integrin subunit beta 4)
- CEP57 (centrosomal protein 57)
- PIGF (phosphatidylinositol glycan anchor biosynthesis class F)
- CBFA2T2 (CBFA2/RUNX1 partner transcriptional co-repressor 2)
- DPT (dermatopontin)
- CCNA1 (cyclin A1)
- HOMER2 (homer scaffold protein 2)
- CCL8 (C-C motif chemokine ligand 8)
- ATP2B3 (ATPase plasma membrane Ca2+ transporting 3)
- PTBP2 (polypyrimidine tract binding protein 2)
- CLTA (clathrin light chain A)
- PCLAF (PCNA clamp associated factor)
- GINS3 (GINS complex subunit 3)
- FBXO38 (F-box protein 38)
- HFE (homeostatic iron regulator)
- CLU (clusterin)
- AQP1 (aquaporin 1 (Colton blood group))
- ANKRA2 (ankyrin repeat family A member 2)
- DSG2 (desmoglein 2)
- EP400 (E1A binding protein p400)
- FOXG1 (forkhead box G1)
- TSPOAP1 (TSPO associated protein 1)
- DDB2 (damage specific DNA binding protein 2)
- ERG28 (ergosterol biosynthesis 28 homolog)
- PTK2B (protein tyrosine kinase 2 beta)
- ANXA11 (annexin A11)
- RAD50 (RAD50 double strand break repair protein)
- CFAP45 (cilia and flagella associated protein 45)
- MAP2K2 (mitogen-activated protein kinase kinase 2)
- TMBIM6 (transmembrane BAX inhibitor motif containing 6)
- IKBKB (inhibitor of nuclear factor kappa B kinase subunit beta)
- AP1S1 (adaptor related protein complex 1 subunit sigma 1)
- DGAT1 (diacylglycerol O-acyltransferase 1)
- DTNB (dystrobrevin beta)
- CEP290 (centrosomal protein 290)
- CYP2E1 (cytochrome P450 family 2 subfamily E member 1)
- TRIM13 (tripartite motif containing 13)
- NR0B1 (nuclear receptor subfamily 0 group B member 1)
- LSM14A (LSM14A mRNA processing body assembly factor)
- NAXD (NAD(P)HX dehydratase)
- PTPRJ (protein tyrosine phosphatase receptor type J)
- NBR1 (NBR1 autophagy cargo receptor)
- ILK (integrin linked kinase)
- NPR1 (natriuretic peptide receptor 1)
- DLGAP4 (DLG associated protein 4)
- ECEL1 (endothelin converting enzyme like 1)
- P4HA2 (prolyl 4-hydroxylase subunit alpha 2)
- CIAPIN1 (cytokine induced apoptosis inhibitor 1)
- AGPAT2 (1-acylglycerol-3-phosphate O-acyltransferase 2)
- MAT2A (methionine adenosyltransferase 2A)

Down-regulated or lower (83):
- MELK (maternal embryonic leucine zipper kinase)
- CREM (cAMP responsive element modulator)
- CTRB2 (chymotrypsinogen B2)
- BECN1 (beclin 1)
- XBP1 (X-box binding protein 1)
- HFE (homeostatic iron regulator)
- CALM1 (calmodulin 1)
- DNASE2 (deoxyribonuclease 2, lysosomal)
- MFNG (MFNG O-fucosylpeptide 3-beta-N-acetylglucosaminyltransferase)
- HBB (hemoglobin subunit beta)
- CYB561 (cytochrome b561)
- EP300 (EP300 lysine acetyltransferase)
- EHD3 (EH domain containing 3)
- GHITM (growth hormone inducible transmembrane protein)
- FUBP1 (far upstream element binding protein 1)
- GATA2 (GATA binding protein 2)
- ADCY3 (adenylate cyclase 3)
- CRHR1 (corticotropin releasing hormone receptor 1)
- HESX1 (HESX homeobox 1)
- DUSP7 (dual specificity phosphatase 7)
- RRN3 (RNA polymerase I transcription factor RRN3)
- ABCD3 (ATP binding cassette subfamily D member 3)
- IL16 (interleukin 16)
- CCDC85B (coiled-coil domain containing 85B)
- BCAR3 (BCAR3 adaptor protein, NSP family member)
- ATP2A3 (ATPase sarcoplasmic/endoplasmic reticulum Ca2+ transporting 3)
- DUSP10 (dual specificity phosphatase 10)
- BLOC1S1 (biogenesis of lysosomal organelles complex 1 subunit 1)
- IL1B (interleukin 1 beta)
- B4GALT7 (beta-1,4-galactosyltransferase 7)
- CD53 (CD53 molecule)
- CSNK1G1 (casein kinase 1 gamma 1)
- ADGRB3 (adhesion G protein-coupled receptor B3)
- GRIN1 (glutamate ionotropic receptor NMDA type subunit 1)
- H2BC8 (H2B clustered histone 8)
- CEP131 (centrosomal protein 131)
- ADCY2 (adenylate cyclase 2)
- TMEM230 (transmembrane protein 230)
- TIAM1 (TIAM Rac1 associated GEF 1)
- GLRX (glutaredoxin)
- LINC00574 (long independently transcribed non-coding RNA 574)
- SMYD3 (SET and MYND domain containing 3)
- ARRB2 (arrestin beta 2)
- KNOP1 (lysine rich nucleolar protein 1)
- ENPP1 (ectonucleotide pyrophosphatase/phosphodiesterase 1)
- CACNA1I (calcium voltage-gated channel subunit alpha1 I)
- AMPD2 (adenosine monophosphate deaminase 2)
- CHL1 (cell adhesion molecule L1 like)
- PGM1 (phosphoglucomutase 1)
- ARHGAP33 (Rho GTPase activating protein 33)
- BUB1B (BUB1 mitotic checkpoint serine/threonine kinase B)
- DGKD (diacylglycerol kinase delta)
- CD55 (CD55 molecule (Cromer blood group))
- TFDP1 (transcription factor Dp-1)
- FMO2 (flavin containing dimethylaniline monoxygenase 2)
- BIRC3 (baculoviral IAP repeat containing 3)
- CRHR2 (corticotropin releasing hormone receptor 2)
- ADIPOR1 (adiponectin receptor 1)
- MTCL1 (microtubule crosslinking factor 1)
- AURKA (aurora kinase A)
- FOXF1 (forkhead box F1)
- FBXO28 (F-box protein 28)
- NUP62 (nucleoporin 62)
- GPRASP3 (G protein-coupled receptor associated sorting protein family member 3)
- EPB41L2 (erythrocyte membrane protein band 4.1 like 2)
- DCHS2 (dachsous cadherin-related 2)
- BTN3A3 (butyrophilin subfamily 3 member A3)
- NOX4 (NADPH oxidase 4)
- BLNK (B cell linker)
- DPY19L2P2 (DPY19L2 pseudogene 2)
- CDC14B (cell division cycle 14B)
- AKAP13 (A-kinase anchoring protein 13)
- AMPD1 (adenosine monophosphate deaminase 1)
- PPID (peptidylprolyl isomerase D)
- ECD (ecdysoneless cell cycle regulator)
- ARHGAP25 (Rho GTPase activating protein 25)
- PPIB (peptidylprolyl isomerase B)
- PPP1R17 (protein phosphatase 1 regulatory subunit 17)
- ADRA2A (adrenoceptor alpha 2A)
- ARFIP2 (ARF interacting protein 2)
- ATXN7L1 (ataxin 7 like 1)
- GCAT (glycine C-acetyltransferase)
- CXCL13 (C-X-C motif chemokine ligand 13)

Gene set: CPC005 A549 6H-BRD-K31342827-10.0
